Gene list: Ouabain (Octahydrate)_AN3 CA
Species: Homo sapiens
Database: Harmonizome dataset Tahoe Therapeutics Tahoe 100M Perturbation Atlas
Description: Ouabain (Octahydrate) perturbation in AN3 CA cell line (Tahoe Therapeutics)
Set type: drug perturbation
Association: gene-drug perturbation associations by differential expression of gene following drug perturbation
Measurement: gene expression by RNA-seq

Increased expression (100):
GAPDH, MT2A, CAMTA1, OGA, ZFAND3, IER3, HSP90B1, IGF2BP2, MED13, PTMA, CALR, NFAT5, PNISR, TEAD1, JUN, PER1, CKAP5, SPAG9, ASH1L, HSPA5, OSBPL9, FUBP1, BAZ1B, TRIO, DIAPH3,
G2E3, BCLAF1, APP, CCNL1, NCKAP1, NKTR, XPO1, HNRNPH1, MAPRE1, SETD5, CNOT4, ERRFI1, WAC, SGO2, PANK3, UBC, MALSU1, MKI67, TPT1, SCAF8, MKLN1, ENO1, AGFG1, ZNF638, RPS19,
KDM2A, BNIP3, ARRDC3, ABL2, PPP2R2A, RPLP2, RPL11, FOS, GGNBP2, USP9X, SERPINE1, MDM4, RPL12, BRWD1, PDK4, HNRNPM, XPR1, RPL37A, SMURF1, MCL1, UBAP1, RPS27, SRP72, PTPRJ, MELK,
RPL3, YAP1, H1-2, STAG2, RPL5, EGR1, ARF4, ERCC6L2, LEMD3, WASHC4, RASA2, EIF1, MED13L, BIRC6, PUM2, CNOT1, PDSS2, HSPA4, FNIP1, CAMK2D, NR2F2, CTDSPL2, NUSAP1, HIVEP1, PPP2R2D

Decreased expression (100):
- MEST (mesoderm specific transcript)
- CADM2 (cell adhesion molecule 2)
- PRKG1 (protein kinase cGMP-dependent 1)
- IMMP2L (inner mitochondrial membrane peptidase subunit 2)
- SEPTIN11 (septin 11)
- FGFR1 (fibroblast growth factor receptor 1)
- HMGA2 (high mobility group AT-hook 2)
- TPK1 (thiamin pyrophosphokinase 1)
- PEG10 (paternally expressed 10)
- THSD4 (thrombospondin type 1 domain containing 4)
- MEOX2 (mesenchyme homeobox 2)
- GBE1 (1,4-alpha-glucan branching enzyme 1)
- RAD51B (RAD51 paralog B)
- TSHZ2 (teashirt zinc finger homeobox 2)
- FNDC3B (fibronectin type III domain containing 3B)
- NBEA (neurobeachin)
- RANBP17 (RAN binding protein 17)
- SOX4 (SRY-box transcription factor 4)
- TET1 (tet methylcytosine dioxygenase 1)
- NFIB (nuclear factor I B)
- ARB2A (ARB2 cotranscriptional regulator A)
- HSP90AB1 (heat shock protein 90 alpha family class B member 1)
- ZNF292 (zinc finger protein 292)
- MGP (matrix Gla protein)
- BCAS3 (BCAS3 microtubule associated cell migration factor)
- KAZN (kazrin, periplakin interacting protein)
- MSRB3 (methionine sulfoxide reductase B3)
- PABPC1 (poly(A) binding protein cytoplasmic 1)
- ZBTB20 (zinc finger and BTB domain containing 20)
- B3GALT1 (beta-1,3-galactosyltransferase 1)
- EXOC4 (exocyst complex component 4)
- PDGFC (platelet derived growth factor C)
- KLHDC10 (kelch domain containing 10)
- CALD1 (caldesmon 1)
- PRELID2 (PRELI domain containing 2)
- ZEB1 (zinc finger E-box binding homeobox 1)
- HNRNPU (heterogeneous nuclear ribonucleoprotein U)
- AGAP1 (ArfGAP with GTPase domain, ankyrin repeat and PH domain 1)
- COL1A2 (collagen type I alpha 2 chain)
- HNRNPA2B1 (heterogeneous nuclear ribonucleoprotein A2/B1)
- TBC1D5 (TBC1 domain family member 5)
- SCD (stearoyl-CoA desaturase)
- FGFR2 (fibroblast growth factor receptor 2)
- MEIS2 (Meis homeobox 2)
- PHF14 (PHD finger protein 14)
- GMDS (GDP-mannose 4,6-dehydratase)
- MYCBP2 (MYC binding protein 2)
- SENP6 (SUMO specific peptidase 6)
- QKI (QKI, KH domain containing RNA binding)
- HDAC8 (histone deacetylase 8)
- FUT8 (fucosyltransferase 8)
- EGFR (epidermal growth factor receptor)
- ARL15 (ARF like GTPase 15)
- FBXL7 (F-box and leucine rich repeat protein 7)
- LPP (LIM domain containing preferred translocation partner in lipoma)
- RERE (arginine-glutamic acid dipeptide repeats)
- WWOX (WW domain containing oxidoreductase)
- CHD6 (chromodomain helicase DNA binding protein 6)
- NFIA (nuclear factor I A)
- LYPD6 (LY6/PLAUR domain containing 6)
- VCL (vinculin)
- MTHFD1L (methylenetetrahydrofolate dehydrogenase (NADP+ dependent) 1 like)
- TRA2A (transformer 2 alpha homolog)
- NFATC3 (nuclear factor of activated T cells 3)
- MAP1B (microtubule associated protein 1B)
- CDK13 (cyclin dependent kinase 13)
- TRAPPC9 (trafficking protein particle complex subunit 9)
- FBXO11 (F-box protein 11)
- SYNE2 (spectrin repeat containing nuclear envelope protein 2)
- KANK1 (KN motif and ankyrin repeat domains 1)
- RABGAP1L (RAB GTPase activating protein 1 like)
- LARP1 (La ribonucleoprotein 1, translational regulator)
- APBB2 (amyloid beta precursor protein binding family B member 2)
- TULP4 (TUB like protein 4)
- MACF1 (microtubule actin crosslinking factor 1)
- OSBPL10 (oxysterol binding protein like 10)
- KHDRBS1 (KH RNA binding domain containing, signal transduction associated 1)
- BCOR (BCL6 corepressor)
- NCOR2 (nuclear receptor corepressor 2)
- ACACA (acetyl-CoA carboxylase alpha)
- RSU1 (Ras suppressor protein 1)
- KMT2C (lysine methyltransferase 2C)
- AKAP9 (A-kinase anchoring protein 9)
- MAP4K5 (mitogen-activated protein kinase kinase kinase kinase 5)
- PLS3 (plastin 3)
- PHF3 (PHD finger protein 3)
- SMARCC1 (SWI/SNF related BAF chromatin remodeling complex subunit C1)
- LRRFIP1 (LRR binding FLII interacting protein 1)
- ACTG1 (actin gamma 1)
- VPS13D (vacuolar protein sorting 13 homolog D)
- SH3RF1 (SH3 domain containing ring finger 1)
- ATG10 (autophagy related 10)
- TRMT11 (tRNA methyltransferase 11)
- EPB41L2 (erythrocyte membrane protein band 4.1 like 2)
- FAM13A (family with sequence similarity 13 member A)
- RBBP6 (RB binding protein 6, ubiquitin ligase)
- CMSS1 (cms1 ribosomal small subunit homolog)
- ACSL3 (acyl-CoA synthetase long chain family member 3)
- ERBIN (erbb2 interacting protein)
- LCOR (ligand dependent nuclear receptor corepressor)
